7d RIF
Rattus norvegicus, Enrichr library TG GATES 2020

Set type: genes differentially expressed in rat or human cells and tissues after a compound
Resource: https://toxico.nibiohn.go.jp/english/

Genes (116):
Abca8 Abcb1a Abcc3 Acsf3 Agpat3 Ahsp Akr1b7 Akr7a3 Aldh1a1 Aldh1a7 Angptl4 Apoa4 Apob Aqp1 Arpp19 Ash1l Bcl3 Bdh2 C10h5orf15 Ca3 Cbarp Cdh17 Cdk10 Cela1 Cisd2
Clybl Crot Cxcl13 Cyp2j3 Cyp3a23-3a1 Dedd Dusp1 Ebpl Ednra Efna1 Ehhadh Fabp2 Fads2 Fhip2a Flrt3 Fzd1 Ggact Glyatl2 Gmppb Gsta3 Hook3 Id2 Idi1 Ihh Kat6a
Kif13a Kif20b Lgsn LOC100909928 LOC257642 Mak16 Map2k6 Mcm10 Mgam Mia3 Mmd2 Mterf2 Mup4l1 MUP8 Mylip Nox4 Obp3 Ooep Otud1 Pabpc4 Parp9 Pck1 Pgap2 Phlda3 Plekhb1
Ppp1r2 Ppp2r1b Prlr Ptrh2 Qrich1 Rbm48 RPS4L Rtn4 Scrn1 Sds Secisbp2l Sgsm3 Sik2 Slc16a13 Slc17a3 Slc22a30 Slc22a8 Slc25a25 Slc43a1 Slc4a4 Slco1a4 Slpi Smad5 Sorl1 Stac3
Stau2 Stra6l Styxl1 Sult2a2 Sult2a6 Tbl1xr1 Tmem163 Tob2 Tpr Ube2t Ugt2b1 Usp1 Usp2 Xpo4 ZFP750 Zscan5b
